# MGS60 Human skel muscle dysf v ctl PMID 12471055

Organism: Homo sapiens
Source: Enrichr library SysMyo Muscle Gene Sets
Set type: genes differentially expressed in disease samples or models against controls
Resource: http://sys-myo.rhcloud.com/

Up-regulated or higher (45):
- ADISSP (adipose secreted signaling protein)
- ANXA2 (annexin A2)
- APOD (apolipoprotein D)
- CA3 (carbonic anhydrase 3)
- CFD (complement factor D)
- CHMP4A (charged multivesicular body protein 4A)
- CTSD (cathepsin D)
- CWC15 (CWC15 spliceosome associated protein)
- DCN (decorin)
- EEF1A1 (eukaryotic translation elongation factor 1 alpha 1)
- FABP4 (fatty acid binding protein 4)
- FTH1 (ferritin heavy chain 1)
- GPX3 (glutathione peroxidase 3)
- HBA1 (hemoglobin subunit alpha 1)
- HBA2 (hemoglobin subunit alpha 2)
- HBB (hemoglobin subunit beta)
- HCFC1R1 (host cell factor C1 regulator 1)
- HLA-G (major histocompatibility complex, class I, G)
- IFITM1 (interferon induced transmembrane protein 1)
- IGFBP4 (insulin like growth factor binding protein 4)
- IGFBP6 (insulin like growth factor binding protein 6)
- LAMB2 (laminin subunit beta 2)
- LGALS1 (galectin 1)
- LGALS3BP (galectin 3 binding protein)
- MYL6 (myosin light chain 6)
- MYL6B (myosin light chain 6B)
- NANS (N-acetylneuraminate synthase)
- NCOR1 (nuclear receptor corepressor 1)
- NES (nestin)
- NNMT (nicotinamide N-methyltransferase)
- PLD3 (phospholipase D family member 3)
- POLD4 (DNA polymerase delta 4, accessory subunit)
- RP11-110H1.2
- RPL17 (ribosomal protein L17)
- S100A1 (S100 calcium binding protein A1)
- S100A11 (S100 calcium binding protein A11)
- S100A4 (S100 calcium binding protein A4)
- S100A6 (S100 calcium binding protein A6)
- SERF2 (small EDRK-rich factor 2)
- SERPING1 (serpin family G member 1)
- SLCO4A1 (solute carrier organic anion transporter family member 4A1)
- TAGLN (transgelin)
- TIMP2 (TIMP metallopeptidase inhibitor 2)
- TMSB10 (thymosin beta 10)
- VIM (vimentin)

Study: PMID:12471055
